# CPC006 VCAP 6H-BRD-K54256913-10.0

Organism: Homo sapiens
Source: Enrichr library LINCS L1000 Chem Pert
Set type: genes differentially expressed after treatment with a drug or compound
Resource: https://clue.io/

Up-regulated or higher (101):
ABCC6, ABL1, ACOT13, ADH5, AFM, AKIRIN2-AS1, AMT, AMZ2, ANKRA2, ANKRD27, ANKRD36BP2, APAF1, ARHGAP28, ARHGDIB, ARHGEF40, ARMC8, ASB1, ATM, ATP2B1, ATP5MJ, ATP9A, AZGP1, BATF, BCR, BRF2,
BTN3A1, BUB1, CA12, CADM4, CBFA2T2, CCL18, CCR3, CD47, CD84, CD86, CDKL5, CFAP45, CFAP68, CHRDL1, CIC, CIZ1, CLCN7, CLDN9, CLEC4A, CLPX, CLTA, CNIH1, COL1A1, COL4A6, COL5A1,
CRISP1, CYP2D6, CYP3A43, DAXX, DDX27, DLGAP1, DLGAP4, DNAJC1, DSG2, EI24, EIF4G1, ELMO1, EP400, EPM2A, EPPK1, FCAR, FGF18, FRAT1, FRAT2, FUBP1, GFI1B, GPATCH3, GPLD1, GPR25, GSTA1,
GTF2A1, GUCA2B, HGF, HROB, INVS, ITGB5, LSM14A, NAXD, NOTCH1, OXCT1, PIK3R3, PLEKHH3, PRUNE1, PSME2, PWP1, PYY, RAE1, RNF34, RPN1, STAT5B, TFDP1, TM4SF1, WASF3, XBP1, ZC2HC1C,
ZXDC

Down-regulated or lower (47):
ZNF232, WASHC3, CALY, PPFIBP2, DTX2, IGFALS, CD93, PPIA, H2AC4, FOLH1, BCAM, KDM6A, ANO10, BCL6, LAMA3, ZNF839, PMAIP1, ADRA1A, NAV2, ERGIC3, ZKSCAN4, ADAMTS7, L1TD1, EED, GFRA3,
CBX8, ENDOU, CDKN2D, SUB1, CSGALNACT2, WWC2, UBE2A, CYP2A7P1, DPF2, AKTIP, COPB2, DPY19L2P2, CYSLTR2, L1CAM, ARHGEF16, CNOT4, CYB561, CALU, PPIC, ICAM3, ZNF862, HLA-DQB1
